# CPC014 VCAP 24H-hy-10344-10.0

Organism: Homo sapiens
Source: Enrichr library LINCS L1000 Chem Pert
Set type: genes differentially expressed after treatment with a drug or compound
Resource: https://clue.io/

Up-regulated or higher (4):
- CDKN2D (cyclin dependent kinase inhibitor 2D)
- CCNA2 (cyclin A2)
- AKT1 (AKT serine/threonine kinase 1)
- BABAM2 (BRISC and BRCA1 A complex member 2)

Down-regulated or lower (25):
- ACTB (actin beta)
- CES3 (carboxylesterase 3)
- SACK1E (scaffolding CK1 anchoring protein E)
- WSB2 (WD repeat and SOCS box containing 2)
- FOLH1 (folate hydrolase 1)
- EED (embryonic ectoderm development)
- OXCT1 (3-oxoacid CoA-transferase 1)
- GABRG2 (gamma-aminobutyric acid type A receptor subunit gamma2)
- BOP1 (BOP1 ribosomal biogenesis factor)
- CIAO3 (cytosolic iron-sulfur assembly component 3)
- MYL9 (myosin light chain 9)
- GFI1B (growth factor independent 1B transcriptional repressor)
- GPX7 (glutathione peroxidase 7)
- SOX11 (SRY-box transcription factor 11)
- CNOT4 (CCR4-NOT transcription complex subunit 4)
- ALOX12 (arachidonate 12-lipoxygenase, 12S type)
- ARL1 (ARF like GTPase 1)
- PSME2 (proteasome activator subunit 2)
- AMD1 (adenosylmethionine decarboxylase 1)
- STAT5B (signal transducer and activator of transcription 5B)
- LYRM1 (LYR motif containing 1)
- DUSP3 (dual specificity phosphatase 3)
- GUCY1A2 (guanylate cyclase 1 soluble subunit alpha 2)
- REEP4 (receptor accessory protein 4)
- TIMM17B (translocase of inner mitochondrial membrane 17B)
